Gene list: BRD-A04026261_YO-2_A375_24.0_h_10.0_um
Species: Homo sapiens
Database: Harmonizome dataset LINCS L1000 CMAP Signatures of Differentially Expressed Genes for Small Molecules
Set type: small molecule perturbation
Association: gene-small molecule associations by differential expression of gene following small molecule perturbation
Measurement: gene expression by L1000 assay

Increased expression (91):
TCF7L2, IGL, DIPK1A, PRUNE2, CXCL10, TRDV3, NEB, EIF1AY, POU2AF1, DENND1B, FHL1, EXT1, CLDN3, RTN2, TRD, ZNF395, CLIC5, CXCR4, CDC42EP3, PON3, PELI1, SCD, FN1, SFRP1, CHI3L1,
MEIS2, PTPRO, TBC1D9, CEACAM1, SH3BGRL, IFNAR1, CYP51A1, MTSS1, IGHM, HOPX, TNNT1, GABRP, INSIG1, C1orf116, GUCY1A1, NVL, CASP10, PAFAH1B1, PMM2, GEM, UBE2J1, ALOX5, MSMO1, PDLIM3, PLEKHM1,
FRZB, CRABP2, CD74, DES, ARG2, SQLE, ACTA1, SLPI, HMGCS1, CCR2, PEG10, TTN, BZW2, SOCS2, ROBO1, MEST, CD24, FABP7, JCHAIN, PLCB1, CYP4B1, CLCA2, PTP4A3, LPAR6, MZB1,
TNNC2, MMP7, FILIP1L, SCGB1D2, LDLR, PLA2G4A, CKM, ID4, IGFBP5, LOC100505650, 1060P11.3, PALLD, DHCR24, SHB, ESR1, BEX4

Decreased expression (43):
- HSPA8 (heat shock protein family A (Hsp70) member 8)
- RCAN1 (regulator of calcineurin 1)
- ANXA5 (annexin A5)
- HBB (hemoglobin subunit beta)
- GAS1 (growth arrest specific 1)
- ALDH1A3 (aldehyde dehydrogenase 1 family member A3)
- ARL6IP1 (ARL6 interacting reticulophagy regulator 1)
- TCN1 (transcobalamin 1)
- FABP5 (fatty acid binding protein 5)
- NNMT (nicotinamide N-methyltransferase)
- PLS3 (plastin 3)
- GCA (grancalcin)
- HACD2 (3-hydroxyacyl-CoA dehydratase 2)
- GLDC (glycine decarboxylase)
- PLOD2 (procollagen-lysine,2-oxoglutarate 5-dioxygenase 2)
- SORD (sorbitol dehydrogenase)
- KBTBD11 (kelch repeat and BTB domain containing 11)
- CXCL8 (C-X-C motif chemokine ligand 8)
- TPBG (trophoblast glycoprotein)
- PFDN4 (prefoldin subunit 4)
- HOXC6 (homeobox C6)
- TFF3 (trefoil factor 3)
- ASNS (asparagine synthetase (glutamine-hydrolyzing))
- TFF1 (trefoil factor 1)
- ANXA1 (annexin A1)
- KRT10 (keratin 10)
- GMDS (GDP-mannose 4,6-dehydratase)
- DKK1 (dickkopf Wnt signaling pathway inhibitor 1)
- CST3 (cystatin C)
- RPS27L (ribosomal protein S27 like)
- AKR1B1 (aldo-keto reductase family 1 member B)
- EGR3 (early growth response 3)
- DST (dystonin)
- LSM5 (LSM5 homolog, U6 small nuclear RNA and mRNA degradation associated)
- TGFBR2 (transforming growth factor beta receptor 2)
- HSD17B11 (hydroxysteroid 17-beta dehydrogenase 11)
- ACOT7 (acyl-CoA thioesterase 7)
- SNRPD1 (small nuclear ribonucleoprotein D1 polypeptide)
- SEPTIN11 (septin 11)
- COL1A1 (collagen type I alpha 1 chain)
- HOXB7 (homeobox B7)
- SELL (selectin L)
- ANP32E (acidic nuclear phosphoprotein 32 family member E)
